# CRCGN016_MCF10A.TP53.M_24H:N21

Organism: Homo sapiens
Source: Harmonizome dataset Carcinogenome Chemical Perturbation Carcinogenicity Signatures
Set type: small molecule perturbation
Association: gene-small molecule perturbation associations by differential expression of gene following small molecule perturbation
Measurement: gene expression by L1000 assay

fenthion 11.74 um perturbation at 24 h in MCF10A.TP53.M (Carcinogenome)

Increased expression (10):
- BAMBI (BMP and activin membrane bound inhibitor)
- SSBP2 (single stranded DNA binding protein 2)
- ZNF318 (zinc finger protein 318)
- ABCF1 (ATP binding cassette subfamily F member 1)
- APBB2 (amyloid beta precursor protein binding family B member 2)
- HBA1 (hemoglobin subunit alpha 1)
- LGMN (legumain)
- TRAF1 (TNF receptor associated factor 1)
- CHSY1 (chondroitin sulfate synthase 1)
- ISOC1 (isochorismatase domain containing 1)

Decreased expression (19):
CD44, STXBP2, HSPA8, CAPN2, REEP5, NVL, KRT14, PPP2R5E, TIMP1, TUBA4A, ANXA2, GRN, ADAM15, NECAB3, HSPB1, ULBP2, POLR2I, SIRT7, SLC7A5
